Organism: Homo sapiens
Source: Harmonizome dataset LINCS L1000 CMAP Signatures of Differentially Expressed Genes for Small Molecules
Set type: small molecule perturbation
Association: gene-small molecule associations by differential expression of gene following small molecule perturbation
Measurement: gene expression by L1000 assay

Increased expression (42):
- NPC1 (NPC intracellular cholesterol transporter 1)
- FADS1 (fatty acid desaturase 1)
- NEAT1 (nuclear paraspeckle assembly transcript 1)
- SCD (stearoyl-CoA desaturase)
- KCNK1 (potassium two pore domain channel subfamily K member 1)
- MAFB (MAF bZIP transcription factor B)
- IFITM1 (interferon induced transmembrane protein 1)
- AKR1C1 (aldo-keto reductase family 1 member C1)
- F3 (coagulation factor III, tissue factor)
- KRT16 (keratin 16)
- APOBEC3B (apolipoprotein B mRNA editing enzyme catalytic subunit 3B)
- PRKCD (protein kinase C delta)
- HMGCR (3-hydroxy-3-methylglutaryl-CoA reductase)
- ZMIZ1 (zinc finger MIZ-type containing 1)
- DDIT4 (DNA damage inducible transcript 4)
- IDI1 (isopentenyl-diphosphate delta isomerase 1)
- AKR1C3 (aldo-keto reductase family 1 member C3)
- MVP (major vault protein)
- SQLE (squalene epoxidase)
- KRT6B (keratin 6B)
- JUND (JunD proto-oncogene, AP-1 transcription factor subunit)
- BMP2 (bone morphogenetic protein 2)
- HMGCS1 (3-hydroxy-3-methylglutaryl-CoA synthase 1)
- GSTP1 (glutathione S-transferase pi 1)
- NAMPT (nicotinamide phosphoribosyltransferase)
- COLEC12 (collectin subfamily member 12)
- MYO6 (myosin VI)
- MFAP5 (microfibril associated protein 5)
- SLPI (secretory leukocyte peptidase inhibitor)
- IMPA2 (inositol monophosphatase 2)
- CD24 (CD24 molecule)
- INSIG1 (insulin induced gene 1)
- LDLR (low density lipoprotein receptor)
- HERPUD1 (homocysteine inducible ER protein with ubiquitin like domain 1)
- PERP (p53 apoptosis effector related to PMP22)
- IGFBP6 (insulin like growth factor binding protein 6)
- CLU (clusterin)
- 1060P11.3
- AKR1C2 (aldo-keto reductase family 1 member C2)
- OPTN (optineurin)
- CSTB (cystatin B)
- CDK19 (cyclin dependent kinase 19)

Decreased expression (9):
CD200, NR4A2, PDE4B, PRKACB, PTGS2, SPINT2, SRGN, STEAP1, TSPAN13

Gene set: BRD-K70792160_Akt inhibitor X_HT29_6.0_h_24.0_um
